# 9-ING-41_NCI-H2347

Organism: Homo sapiens
Source: Harmonizome dataset Tahoe Therapeutics Tahoe 100M Perturbation Atlas
Set type: drug perturbation
Association: gene-drug perturbation associations by differential expression of gene following drug perturbation
Measurement: gene expression by RNA-seq

9-ING-41 perturbation in NCI-H2347 cell line (Tahoe Therapeutics)

Increased expression (100):
GAPDH HSPA5 FN1 PABPC1 HSP90B1 ITGA2 DCBLD2 ALCAM EEF2 RACK1 S100A6 NAMPT RPLP0 ACTG1 NPM1 UBC ASPH HSP90AB1 ENO1 SQSTM1 YWHAZ SLC38A1 CTSB ANXA2 TPT1
RPLP1 TM4SF1 MAL2 ERRFI1 FTL RPS6 ATP1B1 RPL4 TXNRD1 BHLHE40 RAD21 TOP2A LAMC2 RPL23 RPL12 HMGA1 CALM2 RPL34 ERO1A RPL7 RPL11 AHNAK STEAP4 RPS8 LDHA
RPS24 RPS2 EIF1 SGMS2 GPRC5A DSPP CANX CTNNB1 RPL8 KRT7 MKI67 RPS20 RPL27A FTH1 HMGB2 LOC112694756 HNRNPA2B1 KIAA1217 RPS13 RPL35A HSPD1 CCNI EEF1A1 RNF19A RPL37
HSP90AA1 ARRDC3 RPL17-C18orf32 RPL30 NR3C1 PTMA IL6ST KPNB1 DSG2 HIF1A RPS16 ARF1 CAPN2 RPL15 IRF6 RPS5 HSPA8 PGK1 RPS25 RPS27A TUBA1B DSTN SDC4 ELF3 RPL19

Decreased expression (100):
GRB10, LPP, LIMCH1, TSC22D2, PDLIM5, CTBP2, SAMD4A, TMSB10, MBOAT2, FNDC3B, MYH9, RNF213, VEGFA, WSB1, KDM5B, MSI2, EXT1, MICAL3, BASP1, RAI14, RCOR1, FUT8, PTK2, STRN3, DYRK1A,
ENO2, ABCA1, KMT2C, TMEM165, AP3B1, MAP3K13, RBPJ, MAML2, PLEC, FLNB, PICALM, ZSWIM6, UBR5, MCU, PTPN12, COPA, PRRC2C, TANC2, ESYT2, SEC23A, EFNA5, RBM25, CERT1, ATP11A, TIMP2,
HNRNPH1, PAG1, DTNA, ANKRD11, AKAP13, PTPRJ, BIRC6, CD109, NF1, JUP, FBXO34, PFKFB4, ATOSA, RBM39, KLC1, COPB2, WASF2, COG6, BRWD1, ZFAND3, MAML3, USP53, NCOA2, MON2, ARID4B,
RAD51B, MYO1E, RREB1, TMF1, UBE2H, TBC1D22A, ARHGAP20, BDP1, SPSB1, RSF1, AKAP9, OSBPL3, KMT2E, TTC3, KDM4B, NUFIP2, PDIA5, PIK3C2A, DDX60L, SETD5, ARF4, SEC24D, ITCH, MX2, FNIP1
